# BRD-K30296925_-666_A375_6.0_h_10.0_um

Organism: Homo sapiens
Source: Harmonizome dataset LINCS L1000 CMAP Signatures of Differentially Expressed Genes for Small Molecules
Set type: small molecule perturbation
Association: gene-small molecule associations by differential expression of gene following small molecule perturbation
Measurement: gene expression by L1000 assay

Increased expression (67):
1060P11.3, ASNS, ATP2B1, BAG3, BZW2, CBS, CD163, CDKN1A, CHI3L1, CHIC2, CLDN3, CRYAB, CTSL, DCN, DENND1B, DIPK1A, DNAJB1, EPHX1, FMOD, FOLR1, G6PD, GCLM, HBB, HLA-DQA1, HMOX1,
HSPA1A, HSPA6, HSPH1, IGFBP2, IGL, ISLR, LMO4, MAFB, ME1, MLLT11, MT1F, MUC16, NDRG1, OPN3, P3H2, PAPSS2, PDGFC, PDGFRA, PLA2G2A, PLXNA2, PRKCI, RBP1, RGS4, RNF167, SERPINH1,
SFTPC, SLC2A3, SLC38A1, SLC5A3, SLC7A11, SLC7A8, SPR, SULF1, TM4SF1, TMT1A, TNNT1, TTN, TXNRD1, UCHL1, UGDH, VCAM1, WT1

Decreased expression (52):
- ADH1B (alcohol dehydrogenase 1B (class I), beta polypeptide)
- ADIPOQ (adiponectin, C1Q and collagen domain containing)
- ALDH1A1 (aldehyde dehydrogenase 1 family member A1)
- AMIGO2 (adhesion molecule with Ig like domain 2)
- AREG (amphiregulin)
- ARID4B (AT-rich interaction domain 4B)
- ASPH (aspartate beta-hydroxylase)
- CCND1 (cyclin D1)
- CCNF (cyclin F)
- CEMIP2 (cell migration inducing hyaluronidase 2)
- CRISP3 (cysteine rich secretory protein 3)
- ENPP2 (ectonucleotide pyrophosphatase/phosphodiesterase 2)
- ERBB3 (erb-b2 receptor tyrosine kinase 3)
- FZD7 (frizzled class receptor 7)
- G0S2 (G0/G1 switch 2)
- GNG11 (G protein subunit gamma 11)
- GREM1 (gremlin 1, DAN family BMP antagonist)
- HPGD (15-hydroxyprostaglandin dehydrogenase)
- IER3 (immediate early response 3)
- IGFBP3 (insulin like growth factor binding protein 3)
- IKZF1 (IKAROS family zinc finger 1)
- IRS2 (insulin receptor substrate 2)
- LEPR (leptin receptor)
- MARCKSL1 (MARCKS like 1)
- MCAM (melanoma cell adhesion molecule)
- MGLL (monoglyceride lipase)
- MOK (MOK protein kinase)
- MSX1 (msh homeobox 1)
- NRN1 (neuritin 1)
- OLFM4 (olfactomedin 4)
- PLCB4 (phospholipase C beta 4)
- PLP1 (proteolipid protein 1)
- PPARG (peroxisome proliferator activated receptor gamma)
- PPP3CA (protein phosphatase 3 catalytic subunit alpha)
- PTCH1 (patched 1)
- PTGDS (prostaglandin D2 synthase)
- RAB40B (RAB40B, member RAS oncogene family)
- RHOB (ras homolog family member B)
- RPS6KA1 (ribosomal protein S6 kinase A1)
- SCGB1D2 (secretoglobin family 1D member 2)
- SCGB2A2 (secretoglobin family 2A member 2)
- SLC39A8 (solute carrier family 39 member 8)
- SRC (SRC proto-oncogene, non-receptor tyrosine kinase)
- SRSF6 (serine and arginine rich splicing factor 6)
- TBX3 (T-box transcription factor 3)
- TFF1 (trefoil factor 1)
- TGFBR2 (transforming growth factor beta receptor 2)
- TIPARP (TCDD inducible poly(ADP-ribose) polymerase)
- TMEM47 (transmembrane protein 47)
- TOX3 (TOX high mobility group box family member 3)
- TUBB2A (tubulin beta 2A class IIa)
- WASHC4 (WASH complex subunit 4)
